# Genes Down-Regulated In HD Vs Control iPSCs After 80 D Of Differentiation GSE109534

Organism: Mus musculus
Source: Enrichr library HDSigDB Mouse 2021
Set type: gene signatures collected for Huntington's disease research
Resource: https://www.hdinhd.org/

Genes (155):
Abat, Aen, Agt, Alcam, Aldh5a1, Alpk2, Amigo2, Arhgap24, Arhgap42, Atp8b1, Brs3, Btg2, C1ql4, Cacnb4, Calhm5, Cav1, Cav2, Cbln2, Cdh10, Cdh8, Cdkn1a, Cfc1, Chn2, Clec18a, Cmtm8,
Cntnap4, Col14a1, Col23a1, Col25a1, Col8a1, Corin, Cyp26a1, Dchs2, Ddc, Dgki, Dram1, Eda2r, Eef2kmt, Emb, Enpp2, Entpd3, Ets1, Fas, Fgf14, Frem2, Frzb, Fsip2, Fst, Gad1, Gbx2,
Gfra1, Gpr137c, Gria4, Hhip, Hotairm1, Hoxb3, Hs6st3, Htr7, Iapp, Ibsp, Ildr2, Inka2, Inpp5d, Insrr, Insyn2a, Irak1, Irx5, Kcnc2, Kcnh5, Kcnma1, Kdr, Lgi3, Lhx6, Lhx8, Lif,
Lrp2, Lrrk2, Lsamp, Mdm2, Nefl, Negr1, Nkx2-1, Nkx6-1, Nkx6-2, Npy2r, Nrp1, Ntn1, Ntng1, Ntrk1, Nxph1, Nxph2, Osbpl3, P2rx3, Pappa, Parp14, Parp8, Pcdh15, Pcdha2, Pcdha3, Pcdha6,
Pcdha7, Pcdha8, Pcdha9, Pcdhb13, Pcdhb16, Pcdhb17, Pcdhb18, Pcdhb19, Pcdhb7, Pde8b, Peg10, Phlda3, Pkib, Plxnc1, Postn, Psca, Ptchd4, Ptger3, Rab27b, Rab6a, Rapgef4, Rasgrf2, Retreg1, Robo1, Rrm2b,
Rubcnl, Scn1a, Scn2a, Scn3a, Scn7a, Sema3c, Sesn1, Shh, Slc22a15, Slc7a11, Slc7a2, Smim10l2a, Snx19, Sohlh2, Sp5, Spon1, Sptssb, Steap3, Tacr1, Tapt1, Tfap2b, Tigar, Tmc5, Trim9, Tstd1,
Vgll3, Wfdc1, Xkr4, Zic3, Zmat3

Study: GSE109534
